Organism: Homo sapiens
Source: Enrichr library LINCS L1000 Chem Pert
Set type: genes differentially expressed after treatment with a drug or compound
Resource: https://clue.io/

Up-regulated or higher (42):
- CFAP45 (cilia and flagella associated protein 45)
- ZZEF1 (zinc finger ZZ-type and EF-hand domain containing 1)
- ZPBP (zona pellucida binding protein)
- GNB5 (G protein subunit beta 5)
- ZNF84 (zinc finger protein 84)
- GHR (growth hormone receptor)
- ZRSR2 (zinc finger CCCH-type, RNA binding motif and serine/arginine rich 2)
- CAPG (capping actin protein, gelsolin like)
- PPP2R5D (protein phosphatase 2 regulatory subunit B'delta)
- ZNHIT3 (zinc finger HIT-type containing 3)
- CCHCR1 (coiled-coil alpha-helical rod protein 1)
- CHRDL1 (chordin like 1)
- CLPX (caseinolytic mitochondrial matrix peptidase chaperone subunit X)
- DLGAP4 (DLG associated protein 4)
- ABL1 (ABL proto-oncogene 1, non-receptor tyrosine kinase)
- KHDRBS3 (KH RNA binding domain containing, signal transduction associated 3)
- ZNRF4 (zinc and ring finger 4)
- KAT7 (lysine acetyltransferase 7)
- LHFPL6 (LHFPL tetraspan subfamily member 6)
- TGFB2 (transforming growth factor beta 2)
- CBFA2T2 (CBFA2/RUNX1 partner transcriptional co-repressor 2)
- IL16 (interleukin 16)
- ZNHIT1 (zinc finger HIT-type containing 1)
- TJAP1 (tight junction associated protein 1)
- GMNN (geminin DNA replication inhibitor)
- ZSCAN12 (zinc finger and SCAN domain containing 12)
- ITGB1BP1 (integrin subunit beta 1 binding protein 1)
- NAXD (NAD(P)HX dehydratase)
- CR2 (complement C3d receptor 2)
- RELB (RELB proto-oncogene, NF-kB subunit)
- ZSCAN16 (zinc finger and SCAN domain containing 16)
- POLR1HASP (POLR1H antisense, pseudogene)
- ZNF93 (zinc finger protein 93)
- ENDOU (endonuclease, poly(U) specific)
- ZNF839 (zinc finger protein 839)
- ZNHIT6 (zinc finger HIT-type containing 6)
- NOLC1 (nucleolar and coiled-body phosphoprotein 1)
- ZYX (zyxin)
- PRY (PTPN13 like Y-linked)
- CACYBP (calcyclin binding protein)
- NOTCH1 (notch receptor 1)
- ZP2 (zona pellucida glycoprotein 2)

Down-regulated or lower (5):
RMC1, ATG3, DRAM1, CACNG4, ADCY2

Gene set: CPC006 PC3 24H-fluspirilen-4.21
